# 14d PH

Organism: Rattus norvegicus
Source: Enrichr library TG GATES 2020
Set type: genes differentially expressed in rat or human cells and tissues after a compound
Resource: https://toxico.nibiohn.go.jp/english/

Genes (58):
Alas1 Arhgef26 Ccdc167 Cdc42ep4 Cdkn1a Cebpb Coq10b Cstpp1 Cxcl1 Eci1 Edc3 Ednra Eeig2 Elapor1 Elovl2 Foxo3 Gstk1 Gstm3 Herpud1 Hes1 Ier3 Ip6k2 Itgae Kcnk5 Klf9
Lpin1 Map3k8 Mest Mfsd2a E2f2 Nfil3 Nr0b2 Osbpl3 Plk2 Plxnb1 Ppp1r15b Pprc1 Prelid2 Pxmp4 Rgs4 Rnf125 RT1-Ba Satb2 Sh3bp5 Slc10a2 Sppl2a Spring1 Tbc1d9 Tob2 Trib3
Tsku Twnk Ugt2b Usp2 Zfp189 Zfp212 Zfp354a Zfp395
